Gene list: CPC006 A549 6H-wortmannin-10.0
Species: Homo sapiens
Database: Enrichr library LINCS L1000 Chem Pert
Set type: genes differentially expressed after treatment with a drug or compound
Resource: https://clue.io/

Up-regulated or higher (94):
ABCC10, ABI2, ADCY3, ADCYAP1, ADD3, ADM, AGL, APOA1, ARF6, ARID5B, ATP2C1, ATP5F1D, ATRAID, BIRC2, C11orf71, CA4, CACNG4, CACNG5, CALU, CAPN1, CAPN10, CAV2, CBLL1, CCDC59, CCL25,
CD209, CDADC1, CDC20, CEBPD, CEMP1, CFAP410, CFH, CHKB, CHRNA3, CHRNG, CLASP2, CLCNKB, CLDN7, CLEC4A, CNOT2, COL1A1, CRADD, CST8, CT62, DACH1, DDX17, DPM2, EHD2, ELP4, EPHA3,
ETV2, FBXL6, FBXW10B, FFAR2, FMO2, FRS2, GREM2, GTF2H3, GTPBP1, GUF1, H2BC8, HCCS, HDAC6, HEMK1, HIGD1B, HLA-DOA, HNF4A, HNRNPD, HTRA2, IL15, JPT2, KIF2C, MVB12B, NOS3, NR3C1,
NUDT7, PDLIM2, PGM1, PHKB, PKP3, PPARG, PPP1R17, PRCP, PROS1, PTK2B, RAP1GAP, RHO, STK10, TLCD3A, TRIM13, UTP25, VIPAS39, VWA7, WSB1

Down-regulated or lower (66):
- NAXD (NAD(P)HX dehydratase)
- ARAP3 (ArfGAP with RhoGAP domain, ankyrin repeat and PH domain 3)
- RPA1 (replication protein A1)
- FAM131B (family with sequence similarity 131 member B)
- SRCAP (Snf2 related CREBBP activator protein)
- CCNF (cyclin F)
- CHST3 (carbohydrate sulfotransferase 3)
- CCND3 (cyclin D3)
- TNIP1 (TNFAIP3 interacting protein 1)
- NPEPL1 (aminopeptidase like 1)
- DICER1 (dicer 1, ribonuclease III)
- GABRE (gamma-aminobutyric acid type A receptor subunit epsilon)
- LINC01565 (long independently transcribed non-coding RNA 1565)
- ITGA2 (integrin subunit alpha 2)
- DHX29 (DExH-box helicase 29)
- CD86 (CD86 molecule)
- GYG2 (glycogenin 2)
- GRIA3 (glutamate ionotropic receptor AMPA type subunit 3)
- MPP3 (MAGUK p55 scaffold protein 3)
- DYNLL1 (dynein light chain LC8-type 1)
- TIMM10B (translocase of inner mitochondrial membrane 10B)
- IGHM (immunoglobulin heavy constant mu)
- LMX1B (LIM homeobox transcription factor 1 beta)
- ARHGEF2 (Rho/Rac guanine nucleotide exchange factor 2)
- FBXO46 (F-box protein 46)
- CHRNA2 (cholinergic receptor nicotinic alpha 2 subunit)
- DNPH1 (2'-deoxynucleoside 5'-phosphate N-hydrolase 1)
- KNOP1 (lysine rich nucleolar protein 1)
- SESN1 (sestrin 1)
- ADRB1 (adrenoceptor beta 1)
- LAMA3 (laminin subunit alpha 3)
- COPB2 (coat protein complex I subunit beta 2)
- ACOX1 (acyl-CoA oxidase 1)
- WNT7A (Wnt family member 7A)
- FAM120A (family with sequence similarity 120 member A)
- ADCK2 (aarF domain containing kinase 2)
- ZNF586 (zinc finger protein 586)
- ATP8B2 (ATPase phospholipid transporting 8B2)
- CTNNA2 (catenin alpha 2)
- ATP2A3 (ATPase sarcoplasmic/endoplasmic reticulum Ca2+ transporting 3)
- IGFBP2 (insulin like growth factor binding protein 2)
- HSPH1 (heat shock protein family H (Hsp110) member 1)
- BCL6 (BCL6 transcription repressor)
- ATP6V1D (ATPase H+ transporting V1 subunit D)
- HS3ST1 (heparan sulfate-glucosamine 3-sulfotransferase 1)
- REEP4 (receptor accessory protein 4)
- DPY19L2P2 (DPY19L2 pseudogene 2)
- GRAMD4 (GRAM domain containing 4)
- RREB1 (ras responsive element binding protein 1)
- EVA1B (eva-1 homolog B)
- EED (embryonic ectoderm development)
- ANGPT2 (angiopoietin 2)
- SPEN (spen family transcriptional repressor)
- EFHC1 (EF-hand domain containing 1)
- AURKA (aurora kinase A)
- HIF1AN (hypoxia inducible factor 1 subunit alpha inhibitor)
- ARPC2 (actin related protein 2/3 complex subunit 2)
- MELK (maternal embryonic leucine zipper kinase)
- FBXO9 (F-box protein 9)
- PKLR (pyruvate kinase L/R)
- HSP90AB1 (heat shock protein 90 alpha family class B member 1)
- IGFBP1 (insulin like growth factor binding protein 1)
- IL16 (interleukin 16)
- RASA1 (RAS p21 protein activator 1)
- DPP6 (dipeptidyl peptidase like 6)
- JMJD7 (jumonji domain containing 7)
